# Up-regulated Genes In Skin Of HD Q175 Mice PMID26900923

Organism: Mus musculus
Source: Enrichr library HDSigDB Mouse 2021
Set type: gene signatures collected for Huntington's disease research
Resource: https://www.hdinhd.org/

Genes (1047):
Ly6d, Slc23a1, Prim1, Lce1g, Nckap1, Myo1d, Dtx2, Ptk6, P3h4, Lrch1, Arhgap24, Psd4, Auts2, Nfatc3, Lamb3, Ogfrl1, Tmem123, Mprip, Gid4, Tubgcp3, Fbxo9, Trip11, Scamp1, Wipi2, Usp20,
Scin, Pef1, Ercc6l2, Cdca7l, Zfand2b, Spryd3, Npl, Stk24, Slc6a2, Ccdc27, Il13ra1, Taf1c, Micu1, Ube3c, Kcnk4, Llgl2, Capn9, Arhgap1, Acad11, Sack1f, Aph1b, Pak6, Tiam1, Casz1, Scml2,
Dffa, Tlcd3a, Sh3rf2, Clcc1, Tjp3, Tecr, Fancg, Slc35f5, Ppl, Exph5, Tmc6, Eea1, Fxyd3, Nipal2, Trim7, Pdcl, Casp1, Serpinb5, Cdk5r1, Anln, Kank1, Jup, Mcc, Crlf1, Rps6ka6,
Efna3, Gramd1c, Orm1, Ano1, Spice1, Exoc3, Cpsf7, Gal3st4, Dynlt3, Psapl1, Capn1, Chit1, Col17a1, Samd10, Plpp2, Piga, Slc25a17, Plp2, Inpp5b, Grk3, Nbeal2, Susd2, Cab39l, Them5, Itga6,
B4galnt2, Abcd3, Elk1, Elmod1, Pdpk1, Lig3, Sphk2, Cptp, Clcn4, Sgpp1, Arpc2, Mims2, Cacna1e, Mier2, Pde12, Ep400, Dsp, Gga2, Bcs1l, Pik3c2g, Dnpep, Plcxd1, Adgrg6, Gal3st1, Daam1,
Adora3, Arhgap32, Rnf217, Scgb1a1, Celsr1, Itpr3, Alox12, Ano8, Ripk4, Ppp2r5e, Sp1, Rraga, Pigh, Cyb561, Hcn2, Stam2, Rint1, Tubgcp2, Pola1, Gab1, Gnptg, Asprv1, Zdhhc2, Nipal4, Pik3cb,
Atrx, Limk2, Angel1, Gemin4, Sema3f, Rdh12, Atl3, Tnfrsf1a, Selenoi, Rhot1, Elovl1, Fam114a2, Wdr76, Dek, Adcy3, Dlg3, Capn15, Osbpl5, Fam241b, Bcam, Cdcp1, Ctnnd2, Adgrv1, Wnt7b, Upk3b,
Krt23, Capns2, Arhgef5, Grid2ip, Mmgt1, Aldh3b2, Pisd, Lyrm1, Cldn23, Lipm, Btc, Dennd2d, Pdcd6ip, Zcwpw1, Kif21a, Zfyve9, Pcyox1, Sdr16c5, Arhgap33, Ube4a, Xkr5, Tbc1d1, Triobp, Pomt1, Diaph3,
Rgs12, Col4a5, Etv3, Hebp2, Usp22, Srpk2, Trim2, Atp6v1c2, Rhod, Slurp1, Lad1, Nccrp1, Nrm, Fdps, Ormdl2, Wdr41, Paqr5, Cnn2, Sh3glb2, Mppe1, Ahi1, Rps6ka4, Baiap2, Eps8l2, Ptdss1,
Nrbp1, Marchf9, Aagab, Tpd52l2, Myo1e, Ahr, Tulp4, Rab18, Slc52a3, Reep3, Arhgap40, Exoc1, Ccdc120, Krt78, Ttk, Spsb3, Edaradd, Grhl2, Skap2, Npepps, Toe1, Tmppe, Tcf19, Tepsin, Kdm6a,
Ssh3, Abhd6, Il17rc, Homer2, Clptm1, Cd109, Rapgefl1, Tyro3, Bicd2, Ttc39b, Sytl1, Hp1bp3, Aldh3a1, F2r, Atp2b4, Nudcd1, Emp2, Neurl1b, Pgap2, Tacstd2, Grm2, Chl1, Il34, Gnai3, Slc2a12,
Col7a1, Il1rap, Sowahc, Pgap1, Ell3, Fzd10, Uggt1, Krt5, Fgfr3, Ss18, Rasal1, Ift70a2, Maoa, Copg2, Ephx3, Fstl3, Arf3, Arap2, Ackr4, Rhou, Suds3, Rasgrp1, Gltp, Art4, Rabgap1l,
Hjurp, Atmin, Dars2, Dgke, Sp3, Ei24, Dlk2, Sh3bgrl2, Il20ra, Phyhip, Frmpd1, Lamc2, Ctnnbip1, Parvg, Galnt7, Tpp1, Fut2b, Il1r2, Rab8b, Nans, Ptges, S1pr5, Mfsd1, Ephb6, Rfc1,
Zdhhc9, Selenoo, Zmat3, Clasp2, Gpr107, Parp1, Xpnpep1, Twsg1, Vps33b, Dennd1b, Rassf5, Mta3, Sipa1l3, Capsl, Acsl5, Chmp3, Gdpd3, Calm1, Tmem184a, Krt14, Serpinb10, Map4k3, Hcar2, Nipbl, Irf6,
Iqgap1, Dnaaf1, Slc11a2, Gna14, Lrp4, Papss1, Chrm4, Cenpu, Ppp1cc, Vopp1, Erich1, Fcho1, Nat1, Rab3d, Gna13, Lgals7, Rab25, Serpina12, Rho, Pkp1, Krt10, Arhgap27, Rufy1, Wiz, Jmjd1c,
Pcdh7, Stap2, Npbwr1, Dennd2c, Casp2, Sack1b, Usp34, Tollip, Nxt2, Il7r, Vgll3, Rubcn, Hsdl1, Cpa4, Arvcf, Gpr141, Primpol, Kdm4c, Pigo, Marveld2, Rbsn, Trpc2, Pak3, Cltb, Rarg,
Dab1, Gpc2, Mapkap1, Brip1, Epb41l4b, Tmem45a, Eml2, Dolpp1, Mcm9, Pars2, Cyb561a3, Plpp6, Henmt1, Aloxe3, Sec14l2, Smim5, Rspo3, Pglyrp4, Dgcr8, Rnf225, Brap, Btbd3, Krcc1, Stag3, Mthfd1,
Ppp2r1a, Ccdc63, Tead3, Mei4, Fam124b, Pdlim2, Alg12, Plekhg6, Ptgr1, Csk, Ptgfrn, Ube2z, Itgb4, Fam111a, Anxa7, Plek2, Rev3l, Kctd1, Rnf227, Det1, Unc13d, Nfkb1, Nemp2, Mcm6, Laptm4b,
Morc3, Mlst8, Acad9, Ggct, Cdc42bpg, Cchcr1, Klk8, Sox15, Zfp36l2, Anxa9, Rabep2, Ncs1, Galnt11, Dop1b, Cdc50b, Mapkapk3, Abcd4, Slc46a1, Ap1b1, Tmem50b, Egfl6, Pla2g4a, Crip2, Fut1, Tbc1d14,
Tmem59l, Vrk2, Acap3, Top1mt, Topbp1, Birc6, Adtrp, Tspan9, Parp2, Tmem154, Ltb4r2, Zscan22, Clip4, Ralbp1, Aadacl2, Tonsl, Cd9, Ppp1r14c, Miga2, Abi1, Klf8, Dsc3, Cntrob, Tspan5, P2rx2,
Itsn2, Mmaa, Smim24, P2ry13, Lmna, Lgals3, Hif1a, Il36rn, Yipf2, Sugp2, Sebox, Tns4, Cyfip1, Olig1, Tubb4b, Tmem231, Slc24a3, Ahrr, Trappc12, Srcin1, Hrnr, Cgas, Klhl18, Pla2g4f, Cyfip2,
Sdc1, Dzip1, Rtkn, Rdh16, Wfdc5, Rnf121, Snx1, Cpne3, Usp7, Rab10, Scap, Ubash3b, Zbtb7b, Usp46, Wnt10a, Sbsn, Erlin2, Sfxn5, Sdc4, Inka2, Pls1, Ift20, Ubtd1, Kcnj15, Dusp22,
Krt77, Plcb3, Cenpo, Ccr4, Lonrf3, Mex3c, Brd9, Abhd1, Madd, Pafah2, Gkn1, Ncaph2, Srgap2, Cables2, Prss16, Sh3bp1, Zscan18, Phtf1, Il33, Nr6a1, Csnk2a2, Syne2, Ano9, Pkp4, Gins2,
Tesc, C2cd2, Rabgap1, Wdr13, Exoc7, Mboat2, Krtdap, L1cam, Fer, Pak1, Ano3, Evpl, Lrrcc1, Cd82, Rb1cc1, Lpar5, Il22ra1, Ranbp9, Recql5, Usp10, Dbnl, Cdin1, Ercc4, Cnnm4, Plch2,
Slc22a4, Cyp2w1, Plxdc2, Klrg2, Cdkl2, Ddr1, Moxd1, Slc6a8, Fhdc1, Sdcbp2, Prrg2, Trex2, Amigo3, Slc25a38, Cdsn, Cmtm6, Hdac5, Dmkn, Sirt6, Epn3, Zmiz2, Calm2, Ppfia4, Erbb2, Trim13,
Pold1, Dnajb1, Dstn, Yap1, Dnmt1, Gldc, Abcc1, Cpxm2, Tmem260, Coro1c, Hspa1b, Slc19a2, Grin2d, Sft2d2, Chd7, Abcc5, Bnipl, Alox5, Rassf7, Stx19, Slc2a5, S100a11, Ggt6, Rgn, Dpp3,
Anxa8, Atp2c2, Polk, Perp, Grk2, Gba2, Marveld3, Acvr2a, Lrrc8e, Mindy3, Phf19, Mta2, Ankrd35, Gng12, Rapgef6, Mir3064, Strn4, Gjb5, Anxa1, Actr2, Slc6a4, Fam234b, Armc2, Snx7, Slco3a1,
Ift140, Col23a1, Icmt, Itgav, Prdm9, Pkib, Rxra, Rnpepl1, Rab7b, Tmco4, Scrib, F2rl1, Adad2, Ap1ar, Ap3m1, Bivm, Chrnb4, Srpk1, Lrrc45, Grhl3, S100a10, Crybg3, Nsf, Ikzf2, Gnb2,
Muc15, Lsm10, Rreb1, Prkdc, Ppp2r5c, Fat2, Lipn, Serpinb2, Mpig6b, Arsj, Fermt1, Herc2, Klk7, Afg1l, Svopl, Tmem177, Pdxdc1, Tmod3, Sumf2, Dkkl1, Fancb, Mad2l2, Ndel1, Fam20b, Cit,
Chst3, Pdcd2l, Mst1r, Klf3, Trpv6, Tmem79, Zfp41, Megf6, Lama3, Slc7a4, Trappc3, Mapk1, Rhbg, Mvk, Esrp2, Capn10, Polg, Grm4, Cfap57, Taok1, Klk11, Mtm1, Tm9sf1, Septin8, Adgrf4,
Asb13, Cept1, Nab1, Rbbp8, Abhd5, Fuca2, Rasl10a, Itpr2, Epha1, Ptgs1, Slc38a2, Tnfaip1, Gdpd2, Casp14, Abtb2, Tor4a, Plekhn1, Il20rb, Abca12, Gng4, Arhgef4, Cobl, Ptprf, Tuft1, Ppp1r13l,
Stxbp5, Trmt2b, Kremen2, Rin1, Jpt2, Uba3, Acot10, Acer1, Neu3, Fabp6, Rttn, Capn7, Msl3, Klc3, Ap1g2, Kptn, Hace1, Sh3gl2, Krt1, Fam81a, Gpld1, Hook2, Chdh, Klk5, Il36g,
Fam110c, Sptlc3, Paqr4, Exoc6b, Erlin1, Med14, Sphk1, Hal, Tax1bp1, Serpinb8, Rnf168, Ankrd49, Polr3g, Spag1, Trim29, Atm, Alkbh8, Rab11fip1, Slc5a1, Epb41l4a, Tdrd3, Jag2, Niban2, Nek1, Abr,
Myo19, Smap1, Rgs9, Camk1d, Serpinb7, Ly6g6c, Oga, Clic1, Wnt3a, Dnajc14, Perm1, Smg1, Arsa, Slc71a2, Hs3st6, Eef2k, Tmprss4, Slitrk6, Cblc, Clca2, Pigg, Alox12b, Tpk1, Litaf, Rab5c,
Cdh1, Rab27b, Tmem125, Gch1, Pgs1, Lrba, Rab38, Pds5b, Cap1, Gsta13, Tymp, Slc1a4, Snx27, Il17re, Mark2, Ly6g6e, Wnt3, Havcr2, Zfp57, Ankmy2, Ppfia3, Ttc39a, Dsg3, Krt15, Dnajc13,
Slc6a9, Polm, Eppk1, Etv6, Uevld, Il36b, Snx2, Il18, Dlg2, Gsk3b, Cryaa, Rhbdl2, Aknad1, Rell1, Ermp1, Tmprss13, Pwwp2b, Klf5, Pla2g2f, Aggf1, Adam17, Map2k4, Adora2b, Slc10a3, Hdgf,
Nrip3, Kcnv1, Ggta1, Efs, Rab40c, Gna15, Septin5, Tanc1, Shisa7, Rgs20, Ckap2l, Ccdc142, Pdzk1ip1, Cldnd1, Kprp, Ctnnal1, Cds1, Ccdc71, Yif1a, Lpo, Mall, Rbl1, Olfm2, Prom2, Arpin,
Endov, Qrich1, Inava, Lpcat2, Mctp2, Ap1s3, Sh3gl1, Fbxo3, Rab14, Lrrc1, Lancl1, Faah, Anapc2, Phldb3, Cbr3, Dhcr7, P2ry1, Nup210l, Nhsl1, Vipr1, Vps13a, Hpgds, Pepd, Frk, Itpkc,
Bpnt2, Ctnnd1, Dgka, Elmo3, Tmem65, Pycard, Tedc2, Ypel2, Mb21d2, Prkcd, Triap1, Hnrnpul2, Rnh1, Plxnb1, Mbnl3, Rtn3, Osbpl1a, Wdr5b, Cyp2r1, Capg, Ptpn6, Kctd4, Cttnbp2, Ache, Thop1,
Ankrd11, Togaram2, Unc13b, Als2cl, Camsap3, Net1, Pou2f3, Ceacam19, Nkpd1, Ndor1, Plxna3, Scel, Cimip2b, Agrn, Tprn, Fndc9, Eps15l1, Stx12, Traf6, Plekha5, Atp2b1, Dip2b, Cerk, Ccdc3, Ano7,
Atxn3, Ubac2, Kctd15, Pkmyt1, Cntd1, Pard6g, Gipc1, Pla2g3, Cysrt1, Esrp1, Maneal, Rgmb, Vti1a, Ptpn13, Cd207, Gid8, Cyp39a1, Usp4, Shtn1, Sh3d19, Nxph3, Atp10b, Pdlim1, Il1rn, Ripor3,
Psat1, Anxa2, Spink5, Gsto1, Kdm1b, Arrdc3, Wdr20, Rabl6, Atf7ip, Ppp5c, Ptpn14, Mfsd6, Micu2, Gjb3, Zdhhc3, Sdr9c7, Ttpal, Cask, Ambra1, Pard3, L3mbtl3, Adamts14

Study: PMID:26900923
